CPC014 ASC 24H-s1014-10.0
Homo sapiens, Enrichr library LINCS L1000 Chem Pert

Set type: genes differentially expressed after treatment with a drug or compound
Resource: https://clue.io/

Up-regulated or higher (58):
ATP6V0E1, OGFRL1, PKP3, NAV2, PPIA, ITGBL1, KLHL20, ZRSR2, ARG2, AAK1, PPP1CC, AMACR, IL12A, ATP6V1C1, FOXO4, COQ8A, HUS1, TUBB6, ST3GAL6, ZP2, TRIM13, JAK2, DCAF11, AGPAT5, APIP,
EPS8, LOC145678, NRP1, KRT31, MAB21L1, MDN1, EIF4B, CENPN, AKAP13, ASGR1, PIP4K2A, PPFIBP2, KCNQ2, NPBWR2, YRDC, KALRN, LGALS14, ADAP1, ADCY9, CDV3, ABI2, ITSN1, ACD, PMPCA, TCF3,
PMP22, RARB, PLEKHH3, CLN5, AK2, TDRD3, MVB12B, IQGAP1

Down-regulated or lower (58):
ASAP2, AQP1, FAM131B, SHTN1, CLTB, RPL18, CNIH1, UBE3B, BRAP, PPP1R7, PTPN21, ICAM3, ATP2C1, RASGRF1, ANKHD1, PNKP, TIMM17B, DLGAP1, PRKCI, ATP5F1D, IFNA2, ALDH6A1, FXYD5, CBFA2T2, HDAC6,
LAGE3, ADSS2, AURKA, BMAL1, MYL9, AKR1C1, MTCL1, GFI1B, ATG3, DTNB, CIZ1, HTR3A, CA4, DLEC1, BAD, BCL2L10, AGGF1, STAT5B, DEGS1, APBB2, DDOST, DAXX, AMD1, FGA, CLINT1,
APC2, BMP15, CLCNKB, HGF, CLTA, BZW1, EDA, EHMT1
